Gene list: LJP008 HA1E 24H-LY2603618-3.33
Species: Homo sapiens
Database: Enrichr library LINCS L1000 Chem Pert
Set type: genes differentially expressed after treatment with a drug or compound
Resource: https://clue.io/

Up-regulated or higher (44):
- APBB2 (amyloid beta precursor protein binding family B member 2)
- ASS1 (argininosuccinate synthase 1)
- ATF3 (activating transcription factor 3)
- CDC42EP3 (CDC42 effector protein 3)
- CDKN1A (cyclin dependent kinase inhibitor 1A)
- CPE (carboxypeptidase E)
- CYB561 (cytochrome b561)
- DDB2 (damage specific DNA binding protein 2)
- DLK1 (delta like non-canonical Notch ligand 1)
- DNAJB6 (DnaJ heat shock protein family (Hsp40) member B6)
- DYRK3 (dual specificity tyrosine phosphorylation regulated kinase 3)
- EGR1 (early growth response 1)
- EPAS1 (endothelial PAS domain protein 1)
- FDXR (ferredoxin reductase)
- GADD45A (growth arrest and DNA damage inducible alpha)
- GDF15 (growth differentiation factor 15)
- GREM1 (gremlin 1, DAN family BMP antagonist)
- H2BC12 (H2B clustered histone 12)
- H2BC12L (H2B clustered histone 12 like)
- HSPH1 (heat shock protein family H (Hsp110) member 1)
- ID1 (inhibitor of DNA binding 1)
- IER5 (immediate early response 5)
- IFI6 (interferon alpha inducible protein 6)
- IGHM (immunoglobulin heavy constant mu)
- MFAP5 (microfibril associated protein 5)
- NCAM1 (neural cell adhesion molecule 1)
- NR4A3 (nuclear receptor subfamily 4 group A member 3)
- PPIF (peptidylprolyl isomerase F)
- PSD3 (pleckstrin and Sec7 domain containing 3)
- PTP4A1 (protein tyrosine phosphatase 4A1)
- REG1A (regenerating family member 1 alpha)
- RPS27L (ribosomal protein S27 like)
- SCG5 (secretogranin V)
- SESN1 (sestrin 1)
- SF1 (splicing factor 1)
- SNAI2 (snail family transcriptional repressor 2)
- SORBS2 (sorbin and SH3 domain containing 2)
- ST18 (ST18 C2H2C-type zinc finger transcription factor)
- STAT1 (signal transducer and activator of transcription 1)
- TOB1 (transducer of ERBB2, 1)
- TRIAP1 (TP53 regulated inhibitor of apoptosis 1)
- TSPYL5 (TSPY like 5)
- XIST (X inactive specific transcript)
- ZMAT3 (zinc finger matrin-type 3)

Down-regulated or lower (55):
- AK4 (adenylate kinase 4)
- AKR1B10 (aldo-keto reductase family 1 member B10)
- ALDH1A1 (aldehyde dehydrogenase 1 family member A1)
- AQP1 (aquaporin 1 (Colton blood group))
- ARHGDIB (Rho GDP dissociation inhibitor beta)
- BHLHE41 (basic helix-loop-helix family member e41)
- CBR3 (carbonyl reductase 3)
- CCL2 (C-C motif chemokine ligand 2)
- CD24 (CD24 molecule)
- CD59 (CD59 molecule (CD59 blood group))
- CFI (complement factor I)
- CNDP2 (carnosine dipeptidase 2)
- CRYBG1 (crystallin beta-gamma domain containing 1)
- CTSE (cathepsin E)
- DDX3Y (DEAD-box helicase 3 Y-linked)
- DEPP1 (DEPP autophagy regulator 1)
- EIF1AY (eukaryotic translation initiation factor 1A Y-linked)
- ENO2 (enolase 2)
- F13A1 (coagulation factor XIII A chain)
- FABP7 (fatty acid binding protein 7)
- FZD7 (frizzled class receptor 7)
- G6PD (glucose-6-phosphate dehydrogenase)
- GPATCH8 (G-patch domain containing 8)
- HBB (hemoglobin subunit beta)
- HILPDA (hypoxia inducible lipid droplet associated)
- HMGCS1 (3-hydroxy-3-methylglutaryl-CoA synthase 1)
- IGL (immunoglobulin lambda locus)
- LYZ (lysozyme)
- MEIS1 (Meis homeobox 1)
- MGP (matrix Gla protein)
- MMP7 (matrix metallopeptidase 7)
- MOK (MOK protein kinase)
- NSDHL (NAD(P) dependent 3-beta-hydroxysteroid dehydrogenase NSDHL)
- PRKD3 (protein kinase D3)
- RARRES1 (retinoic acid receptor responder 1)
- RPS4Y1 (ribosomal protein S4 Y-linked 1)
- S100A11 (S100 calcium binding protein A11)
- S100A9 (S100 calcium binding protein A9)
- SCGB1A1 (secretoglobin family 1A member 1)
- SELENOP (selenoprotein P)
- SERPINA1 (serpin family A member 1)
- SFRP1 (secreted frizzled related protein 1)
- SFTPC (surfactant protein C)
- SLC6A8 (solute carrier family 6 member 8)
- SPAG4 (sperm associated antigen 4)
- SPARC (secreted protein acidic and cysteine rich)
- SULT1C2 (sulfotransferase family 1C member 2)
- TACSTD2 (tumor associated calcium signal transducer 2)
- TFPI (tissue factor pathway inhibitor)
- TM4SF1 (transmembrane 4 L six family member 1)
- TNC (tenascin C)
- TSPAN31 (tetraspanin 31)
- TXNIP (thioredoxin interacting protein)
- WFDC2 (WAP four-disulfide core domain 2)
- ZBTB20 (zinc finger and BTB domain containing 20)
